Gene set: LJP005 SKBR3 3H-WZ-3105-0.12
Species: Homo sapiens
Database: Enrichr library LINCS L1000 Chem Pert
Set type: genes differentially expressed after treatment with a drug or compound
Resource: https://clue.io/

Up-regulated or higher (62):
GSTA1 CXCL8 MAOA CAPN1 SORD CLDN10 ME1 ALDH1A3 H2AC6 CDH2 TM4SF1 GPX3 KRT19 MALL COMP THBS2 CD47 FOSB HLA-DMA ALCAM IER3 ADD3 GADD45B PTGIS ID2
HOPX LAPTM4B SCG2 ISG15 RBP1 DUSP2 PEG3 FGFR3 EIF1AY POSTN RAC2 EAF2 ID4 CYBA COL3A1 DPYSL3 RGS4 WFDC2 TIMP1 MCUR1 FOS DDC PRKAR2B HS3ST1 LAMP5
CD164 SLC4A4 ME2 SERPINE2 P3H2 TFPI2 TSPAN7 CCL2 MDK SLPI HMGA2 ITM2A

Down-regulated or lower (55):
- TNFRSF21 (TNF receptor superfamily member 21)
- XBP1 (X-box binding protein 1)
- SASH1 (SAM and SH3 domain containing 1)
- GPM6B (glycoprotein M6B)
- KLF11 (KLF transcription factor 11)
- CDCA4 (cell division cycle associated 4)
- TPBG (trophoblast glycoprotein)
- TRPS1 (transcriptional repressor GATA binding 1)
- GABRE (gamma-aminobutyric acid type A receptor subunit epsilon)
- SOD2 (superoxide dismutase 2)
- SYNE3 (spectrin repeat containing nuclear envelope family member 3)
- GREM1 (gremlin 1, DAN family BMP antagonist)
- TRIM29 (tripartite motif containing 29)
- DUSP7 (dual specificity phosphatase 7)
- ZMIZ1 (zinc finger MIZ-type containing 1)
- CHD7 (chromodomain helicase DNA binding protein 7)
- MMP12 (matrix metallopeptidase 12)
- FGF13 (fibroblast growth factor 13)
- PPM1D (protein phosphatase, Mg2+/Mn2+ dependent 1D)
- TBX3 (T-box transcription factor 3)
- RRS1 (regulator of ribosome synthesis 1)
- ABL1 (ABL proto-oncogene 1, non-receptor tyrosine kinase)
- TIPARP (TCDD inducible poly(ADP-ribose) polymerase)
- CCNF (cyclin F)
- LRIG1 (leucine rich repeats and immunoglobulin like domains 1)
- WEE1 (WEE1 G2 checkpoint kinase)
- PER2 (period circadian regulator 2)
- TFF3 (trefoil factor 3)
- KYNU (kynureninase)
- MMP3 (matrix metallopeptidase 3)
- CRYBG1 (crystallin beta-gamma domain containing 1)
- NRIP1 (nuclear receptor interacting protein 1)
- STC1 (stanniocalcin 1)
- CDC25A (cell division cycle 25A)
- RPP38 (ribonuclease P/MRP subunit p38)
- CRK (CRK proto-oncogene, adaptor protein)
- SLC7A1 (solute carrier family 7 member 1)
- CCDC86 (coiled-coil domain containing 86)
- CXADR (CXADR cell adhesion molecule)
- CHIC2 (cysteine rich hydrophobic domain 2)
- MYLK (myosin light chain kinase)
- TFAP2C (transcription factor AP-2 gamma)
- KRT23 (keratin 23)
- CHN1 (chimerin 1)
- BASP1 (brain abundant membrane attached signal protein 1)
- WIPF2 (WAS/WASL interacting protein family member 2)
- ARID4B (AT-rich interaction domain 4B)
- TBPL1 (TATA-box binding protein like 1)
- ROBO1 (roundabout guidance receptor 1)
- TSC22D2 (TSC22 domain family member 2)
- TOX3 (TOX high mobility group box family member 3)
- SLC6A14 (solute carrier family 6 member 14)
- ADM (adrenomedullin)
- TOB2 (transducer of ERBB2, 2)
- TNPO1 (transportin 1)
